# PPIP5K1

Organism: Homo sapiens
Source: Harmonizome dataset LINCS L1000 CMAP CRISPR Knockout Consensus Signatures
Set type: gene perturbation
Association: gene-gene associations by differential expression of gene A following perturbation of gene B
Measurement: gene expression by L1000 assay

diphosphoinositol pentakisphosphate kinase 1. This gene encodes a dual functional inositol kinase. The encoded enzyme converts inositol hexakisphosphate to diphosphoinositol pentakisphosphate and diphosphoinositol pentakisphosphate to bis-diphosphoinositol tetrakisphosphate. This protein may be important for intracellular signaling pathways. Alternate splicing results in multiple transcript variants. A pseudogene of this gene is found on chromosome 15.[provided by RefSeq, Jun 2010] (NCBI Entrez Gene Database, 9677)

Increased expression (250):
GNAS, PCNA, CXADR, GPRC5A, SLPI, CP, COPS7A, MT1E, ASS1, MT1H, CRYBG1, MBOAT7, C3, MT1F, TACSTD2, CXCL10, AREG, IFI27, VAMP8, HOPX, KRT8, CAMK2N1, KLK10, SCNN1A, CRABP2,
MT1G, HLA-DQA1, LSM5, IFI44L, ISG15, MT1HL1, DEFB1, HMGCS1, TFAP2C, MT2A, LY96, SNRPB, KRT5, GJA1, CFB, KRT18, PERP, SLC34A2, ZBED2, KRT15, CEACAM6, KRT7, TNFSF10, IGFBP2, CDH1,
IFI16, IFIT1, ADGRF5, EIF5A, CLTB, IL1RN, PLAAT4, SLC2A10, MAL, CST1, ECM1, ABCG1, EFNA1, CNIH4, TNS3, BLNK, NMU, MSMO1, S100A2, HSD17B6, NDUFB1, S100A10, CREG1, IDH3B, UBE2L6,
GBP2, TFPI, C4BPA, TFPI2, MALL, PPL, S100A14, CLEC2B, GPX3, SCEL, XIC, RIPK4, TM4SF1, JCHAIN, CYP4B1, GRN, RNF167, APOC1, SPR, JUP, AMIGO2, BLVRB, MT1X, CXCL14, GPX1,
HSPB1, LMO2, KRT6B, CHST15, RAB25, GSTZ1, SYT17, PRSS8, TNIP1, MAFB, GRB7, AQP3, RBM47, ARHGDIB, CAPG, FOLR1, BBLN, RTP4, PLK1, HLA-B, ATF3, PIGP, CD53, MVP, CASP7,
DNAJA3, MAVS, CLIC5, ADH1B, ARF3, DDRGK1, SP110, KLK5, CSNK2A1, KMO, TSEN34, RGCC, ELL2, ADH1C, SFN, CHMP5, NSFL1C, PSMF1, BFAR, CST6, FN1, TXN, ETHE1, SLC43A3, CDS2,
NVL, DIPK1A, IFI44, BEX4, CPS1, GM2A, FOXG1, SLC6A14, BAMBI, MXRA5, CLDN7, VAMP5, DEPP1, KRT6A, HAMP, HSPA1A, RPL36, SERPING1, PON3, TTC9, MX1, TAP1, C1orf54, ALDH7A1, SLC38A4,
RHCG, C1orf116, SFTPD, SLCO1B3, CX3CL1, CEACAM7, PADI2, ATOX1, PHB2, TRIP6, FIS1, PLK2, FNBP1, ATP5PF, BIK, MPZL2, BTG2, TMEM230, PODXL, IL6R, CLCA4, MET, C1RL, KDR, SPINK5,
CXCL9, KIAA0040, KLK7, SCAND1, EMP1, PTPRO, C2, GYS2, A2M, FCN3, CCND2, KCTD5, EHF, SLC25A46, BTG3, IFIT3, PTGS2, SIK1, CYP27B1, STOM, PDLIM2, LGMN, CD59, PHLDA1, LECT2,
MCL1, MLF2, PSMA6, CLDN4, FASTKD5, TNFRSF10B, SOX11, AHNAK2, FXYD5, PCLAF, MRPL18, NNMT, TASP1, INHBB, ATP6V1F, HINT1, IER5, PLPPR1, ELF5, AXL, C1QB, KRT13, IGSF3, P4HA2, OAS1

Decreased expression (250):
ZNF423, ANK2, PRUNE2, ELN, NRCAM, NAV3, CD320, AKR1C3, SNAP25, DLK1, TBC1D31, RTN2, GSTM3, CLGN, RELB, ZBTB18, NBPF10, NCAM1, KCNK3, SERPINE2, SACS, LGR5, PDZRN3, NEFH, FBXO21,
SFRP4, VLDLR, SMYD3, SCG5, COL14A1, SVIL, GOLGA8A, SFRP1, AZGP1, DUSP6, DZIP1, LUC7L3, IGFBP5, MATN2, MYRF, TWIST1, ID4, PENK, EEF1A2, CRY1, NTRK2, FAR2, NOVA1, CCN2, LYZ,
GATM, DDR2, DIXDC1, GLS, BLTP2, PTPRN2, COL6A2, FZD6, GYG1, SPAG1, TTN, PCSK1, KLF2, NTS, F13A1, LRRN3, GPC3, UGDH, PPM1H, SNX7, CADM1, CDKN2C, TENM3, GUCY2C, WASHC4,
TGFBR3, NLGN4X, PDGFRL, PLP1, CHGB, MEN1, B4GALT6, RTN3, FBN2, MYBL1, RUFY3, CAPRIN2, SLIT2, CHD1L, POGLUT2, VPS13C, GATA6, MEIS2, SRC, RRS1, SLC6A8, SPRY2, DEPTOR, DPYSL2, MGP,
COL16A1, ACTA1, TYMP, DDAH1, MAPKBP1, HAS2, ATP8A1, DGKZ, SIX2, FBLN1, MAP1A, TEX30, BIN1, S100P, C2CD5, PCSK1N, PRKDC, PCSK5, ARGLU1, GOLGA8H, GALNT7, SERPINB8, PARM1, AGPAT5, IGHMBP2,
PPP3CB, CDC20, BEX1, PIP4K2A, ATP2A3, BNC2, NBEA, NFASC, SUB1, CPB1, CALCA, DMXL2, PDPK1, ADAM22, LRP12, S100B, SYNE1, G0S2, ADAM23, EOGT, SUCLA2, TFF3, FUBP1, COL4A5, TUBB2B,
CRYBG3, DNMT1, SLC25A32, RNH1, IL13RA2, RNF144A, PRR7, TLK2, DBF4, APOD, BLTP1, SLC25A13, GAS1, GPX7, SEMA6A, COG5, PDE4D, ZDHHC13, STK38, GREB1, CEP15, LRP1, COL15A1, ITPR1, SPAG5,
CKM, GLI2, COCH, PKIA, TULP4, CAPN6, COL1A2, WSB1, DIRAS3, ZZEF1, HMGB1, GRSF1, SHOX2, MYCN, APLP1, PBX3, ITGA7, DYRK3, IFT57, TACC1, WLS, NQO1, UCHL1, TAGLN, ADAMTS3,
PJA1, RFC5, GALC, NEFM, TARDBP, NACC2, FHL1, HNRNPA3, TXNIP, MYH2, PIR, ENPP2, NPC1, RAB4A, ROR1, MAP1B, PYGM, TAF2, ZNF318, HNRNPL, CENPE, LRRC8D, FBN1, EP400, HDAC4,
HSF2, WT1, BANK1, PAFAH1B1, GNS, HERC2, TIMP3, ZMIZ1, MMP2, RADX, PDLIM3, CTPS1, DGKD, DMXL1, SRRM1, AKR1C2, ADAT1, PRMT7, CAMP, ATM, HSPB6, SRM, IPO5, PGGHG, DYNC2H1

Link: https://ncbi.nlm.nih.gov/gene/9677
